Organism: Homo sapiens
Source: Enrichr library LINCS L1000 Chem Pert
Set type: genes differentially expressed after treatment with a drug or compound
Resource: https://clue.io/

Up-regulated or higher (4):
- ACTN2 (actinin alpha 2)
- CDH6 (cadherin 6)
- APOE (apolipoprotein E)
- FOLH1 (folate hydrolase 1)

Down-regulated or lower (17):
AHCYL2, ANKRA2, ASB9, BAD, BCKDHB, CCND2, CDK10, DENR, ECEL1, EI24, ELK4, ODR4, OXCT1, P4HA2, PTMA, RAD50, TIMM9

Set: CPC004 VCAP 24H-chlorambucil-10.0
